Organism: Mus musculus
Source: Enrichr library Disease Perturbations from GEO
Set type: genes differentially expressed in disease samples or models against controls
Resource: http://www.ncbi.nlm.nih.gov/geo/

Up-regulated or higher (285):
Acadl, Acadm, Aco2, Acta1, Acta2, Actr2, Adh1, Akirin2, Aldh1a1, Aldh3a1, Anapc5, Ankrd2, Anxa11, Anxa2, Anxa5, Anxa6, Ap2m1, Apod, Apoe, Arfgap2, Arpc2, Asprv1, Atp1a2, Atp1b3, Atp2a1,
Atp5if1, Atp5mk, Atp5pf, Atp5po, Atp6v0c, Bag3, BC004004, Bin1, Btg2, Bzw2, Capns1, Casq1, Ccl9, Ccn2, Cd164, Cd9, Cd99, Cdkn1a, Cdkn1c, Cebpb, Chpf, Chrna1, Chrnb1, Ckmt2, Cnbp,
Cog6, Col4a1, Col4a2, Coq10a, Cox6a1, Cox6a2, Cox7a2, Cox7c, Cpe, Csf1r-ps, Csnk1a1, Cst3, Cstb, Ctdsp2, Ctsd, Ctsl, Ctss, Cyp2f2, Dbi, Des, Dip2b, Dnaaf10, Dpep1, Dstn, Dusp1,
Dvl1, Dync1h1, Dynll1, Eif1, Eif3b, Elovl5, Emp1, Eno3, Nbl1, Epn1, Fhl1, Flot1, Ftl1-ps2, Gapdh, Gm10221, Gm11353, Gm11847, Gm3724, Gnai3, Gnas, Gpc1, Gpx3, Gsk3a, Gsn, Gsto1,
H19, H1f8, Hcfc1r1, Hsp90aa1, Hspa1b, Hspa5, Hspg2, Htt, Idh2, Igf1r, Igf2, Il11ra3, Inmt, Inpp5k, Itm2a, Bri3, Itsn1, Jund, Kdelr1, Krt6a, Krt6b, Krtap5-1, Lgals1, Lgmn, LOC674800,
Lpl, Lpp, Ly6a, Ly6c1, Ly6e, Lyz2, Macf1, Map1lc3a, Matk, Mbd3, Mcl1, Med27, Mef2d, Mfge8, Mgp, Mmp3, Morf4l2, Mrpl52, Pip, Mt1, Mt2, Mtch1, Mthfs, Muc1, Mup3,
Mup4, Myadm, Mycbp2, Myh1, Myh11, Myh4, Myh7, Myl1, Mylk, Myog, Myoz1, Ndufa13, Ndufa5, Ndufa7, Ndufb5, Ndufb7, Ndufc1, Ndufs2, Ndufs5, Ndufv1, Nipsnap2, Noct, Notch1, Obp1a, Osbpl5,
Pcbp1, Pdha1, Pdk4, Pdzk1ip1, Peg3, Perp, Pgk1, Pkm, Plekhb2, Plet1, Plin4, Plp2, Pnpla2, Ppia, Pptc7, Prnp, Psmd3, Ptms, Ptp4a1, Pum2, Pvalb, Rab12, Rabep2, Rbbp7, Rbx1,
Reep5, Retreg1, Rexo1, Rhob, Rmnd5a, Zfp36, Rpl21, Rpl27a, Rpl28, Rpl34, Rpl37a, Rpl41, Rpl5, Rpl6, Rps10, Rps12, Rps16-ps2, Rps2, Rps23, Rps24, Rpsa-ps10, Rsrp1, S100a10, S100a11, S100a4,
S100a6, Sar1a, Scgb1b2, Serpinb6a, Serping1, Serpinh1, Sgip1, Sgk1, Spp1, Sidt2, Slc25a17, Slc25a4, Slco5a1, Sprr1b, Sptan1, Mucl2, Sptssa, Sqstm1, Add1, St8sia2, Stat3, Stim1, Sun2, Svil, Sypl2,
Tagln, Tango2, Thoc7, Timm13, Timp1, Tmem43, Tmem70, Tmsb10, Tmsb4x, Tnnc1, Tnnt3, Tob1, Tomm34, Tpi1, Tpm3, Tpt1, Tspo, Tuba1b, Tyk2, U90926, Ubap2, Ugt1a10, Uqcr10, Uqcrq, Usp2,
Vamp8, Vcp, Wbp1, Wbp1l, Xirp1, Ybx1, Ywhag, Zbtb16, Zfp703, Zmiz2

Down-regulated or lower (315):
Chchd3, Dcun1d5, Serpinf1, Cyc1, Rps18-ps6, Cmbl, Gm15772, Rpl13, Idh3a, Ndufa3, Myl2, Snrpd2, Prdx5, Prkar1a, GM19558, Ndufa9, Col1a1, Gpam, Bckdk, Mthfd2, Timm23, Mrpl18, Ppp1cb, Hspd1, Fkbp8,
Mrps21, Pdhb, Dynlt1a, Cox6c, Cox7b, Psmb7, Ddt, Phyh, Arf1, Map2k3, Iigp1, Mrps14, Sdha, Col3a1, Hoxd10, Zscan26, Fasn, H2-Q7, Adss1, Ptgds, Polr2m, Rac1, Sparc, Timm8b, Mlf1,
Rplp1, Ndufa8, H2-K1, Prepl, Ralgds, Chrne, Fth1, Mrpl27, Asnsd1, Usp15, Ndufb1, Tspo2, Ndufb9, Mapk12, Sod3, Ltbp4, Osbpl1a, Hsp90ab1, Slc25a20, Sdhb, Plac9, Mgst1, Tuba1a, Atf4, Tpm2,
Kpna3, Gstp1, Tcea3, Rpl8, Sgcg, Shkbp1, Gbp2, Ndufb8, Hdlbp, Postn, Gbp7, Pxmp2, Pmp22, Nfix, Zc3h3, Ube2r2, Isca2, Gstm5, Hspa8, Mrpl30, Tbx15, Mir686, Ndufs1, Gm6570, Hsd17b10, Psmc2,
Sirt2, Glud1, Entpd4, Suclg1, Fdft1, Glrx3, Scd2, Ramp1, Ptp4a2, Cyth2, Srp14, Rnaset2a, Rps4x, Tspan7, Psmd5, Bckdhb, Cs, Esd, Srpra, Erh, Usp47, Myh3, Erdr1x, Wfdc18, Fkbp4,
Vps35, Ndufb3, Fto, Rps26, Bud31, Idh3g, Ighv7-2, Ndufb11, Uba2, Rtn2, Col6a2, Fabp3, Sh3bgr, Pex2, Nr5a1, Tmem126a, Hba-a1, Srp68, Syngr1, Chpt1, Uqcrh, Rps11, Bnip3, Igf2bp2, Paip2b,
Isg15, Hspe1, Cystm1, Col1a2, Bgn, Pabpc1, Dcn, Tgtp1, Rsph3b, Ube2l3, Ginm1, Plbd1, Rpl27a-ps4, Uqcrc2, Hint1, Rnasek, Phkg1, Egln1, Zfp385a, Nop10, Ube2b, Ech1, Abhd16a, Arhgdia, Usp1,
Parl, Dld, Ltap1, Ttc3, H3f3a, Acyp2, Ndufv2, H2-T18, H2-K2, Smdt1, Ethe1, Txndc5, Atp6v0b, Cyp2c39, Sdhd, Acot13, Krtap13, Pabpc4, Ank, Csde1, Cdk2ap1, Zkscan14, Etfa, Myl3, Fxyd1,
Surf4, Tpd52l1, Sar1b, Mrpl51, Hadh, Micos10, Rps6ka2, Bpifa2, Uqcrc1, Ifit3, Frzb, Islr, Tmem223, Ccdc142, Brk1, Zfp106, Rps28, Uqcrb, Etfb, Ppp1r18, Ddx3y, Hdac5, Laptm4a, H3c14, Mrpl4,
Cpt2, AI506816, Fnta, Slc30a3, Gbp3, Chrac1, Rps3, Cyp2e1, Morf4l1, Ncbp2as2, Grcc10, Ogdh, Arl3, Psmb8, Eif4a2, Nadk, Nrdc, Mrps34, Cox7a1, Glrx, H2bc4, Tuba1c, Apba3, Atp5mj, Dnajc15,
Coq9, Sdhc, Rps6, Cox5b, Rpl36, Septin11, Kdg4, Eci1, Actc1, Rangrf, Rpl22l1, Prdx3, Dmpk, Wars1, Ndufab1, Slc41a1, Chchd10, Gh, Dscaml1, Gnpat, Hikeshi, Aopep, Wfs1, Sucla2, Nnt,
Eef1a2, Psma4, BC029214, Ndufs3, Rpl37, Numa1, Upk3b, Hbb-b1, Psma7, Pfkm, Spag7, Higd2a, Scd1, GM19491, H2af-ps2, Notch4, Park7, Mypop, Asns, Cfd, Rps5, Rack1, H2-D1, Pcsk6, Amot,
Krt81, Dnaja3, Kcnma1, Atf5, Dusp2, Sod1, Ubl5, Pla2g12a, Pold2, Oxct1, H2-T13, LOC100504882, Gm10709, Adipoq

Set: Duchenne muscular dystrophy (DMD) C0013264 mouse GSE1472 sample 62
Study: GSE1472
